# ZNF24 (DataSet_01_353)

Organism: Homo sapiens
Source: KnockTF
Method: differential expression after knockdown or knockout of a transcription factor or cofactor; direction is not given

Most changed genes, in the source's order (500):
MYF5 NPPB LOC400891 CLEC18A EDDM3A LHX3 MS4A1 CYSLTR2 OR2W3 AADAC DDX4 IFI44 CLIC6 SEPTIN4 DLEU7 ZNF454 GPR88 LOC729234 IL23R CCN2 RIT2 HOATZ TEX13A GALNT15 KLF17
ADA2 TMC1 PDE6C PDZK1IP1 C12orf42 LOC154761 ADAMTS15 KRTAP3-3 THSD7A JSRP1 SERPINB13 NRXN1 TRIM17 SLC9C1 SNX32 ZSCAN4 LDHAL6B SASH3 NCR1 GIMAP1 FSTL5 EBNA1BP2 ADAM6 GTSF1L CCDC7
PTGIS VNN3P SLC22A2 GLOD5 ABI3BP KRTAP3-2 ATP1A2 ATP2C2 ADGRD1 MAJIN ETV4 BMP10 TPD52L3 KRTAP4-4 NCF2 VIM MPZ CCL16 C5 SKINT1L L1CAM EQTN CLEC4C PSG4 H4C3
CCDC102B KRT16P3 DSC1 PAGE2B CIBAR2 GAPT CPA1 KDR DOCK10 KLF3-AS1 IRF8 HAPLN1 STK32B RETN COL17A1 RANBP3L FHIP1A DLEC1 CTLA4 RPL37 BLNK NYAP1 LINC00589 DAO RYR3
SAXO1 GIMAP5 KRT34 WNT16 EGR1 CCN1 DIO3OS MYOF CYP4F3 COL19A1 CD160 CPA4 ABCA6 CDRT15 ITIH2 SLC47A2 KCNJ4 PXT1 CTCFL SPX ETV5 SFTA1P CDX4 CMTM2 LRRC43
SLITRK6 RPLP1 RNASE3 CHI3L2 CATSPER1 HTRA4 MAFF CYP4F12 CXorf58 GNG3 HTR3B ARMC3 ST6GALNAC5 CCT7 LRRC38 RPS18 HES5 OAZ1 OLAH RNF175 ERP27 DGKG LOC730102 DAPP1 CTXN3
TH LEMD1 PXDNL ELOA2 SH3TC2 INSYN2A RPL26 BLK ZBTB12 USP29 CATSPERE DKKL1 EDAR FGFBP1 SPPL2C GCGR LGI1 PHLDA2 PHYHD1 CPLX2 CCDC178 NME2 MEST CXCL11 SLC17A2
MTRNR2L6 LMNTD2 PIK3CG SEMA5A SLC35D3 CETP UBB RPLP2 RERGL MYL1 GDPD4 RBFOX3 PEBP4 KLRK1 EDN1 CLC EGR3 MYO3B FERMT1 CCDC73 KRTAP4-8 CD1C PIWIL4 PDIA6 EPHA6
CCL14 KCNJ5 OR51Q1 COX7C GSDMC DSCAM LOC541473 CEACAM6 ABCA12 BCAS1 NWD2 IL17F PAPOLB KRT1 ROPN1 RGS8 TRIM43 SYTL4 MUCL3 RFTN2 LOC400752 CLEC4E ANKRD45 SLC28A3 VSNL1
PLD5 CABP1 TMX1 GPR85 INSL5 FUT3 CD68 ART4 CNTD1 ARG1 KLRD1 LRP1B NEAT1 ZNF90 CXCL8 PDE3A TYMSOS PNLIPRP2 PRSS50 TP53I3 PCDHGB3 RPL39 ZNF750 F5 RPS8
TSPAN2 UNC45B ANKRD30BL CXCL10 PSG11 ARL14 GNRHR F2RL2 TUBA1B TSPAN11 KLHDC8A DSG3 TM4SF19 AFF2 LRRN1 SPAG8 KCNA4 TFPI2 OLIG2 TOX FAM24A TMEM47 RPL4 CCL25 EIF1
KRT6B LOC643650 EIF4A1 CCDC85A PDGFRB CFAP45 KCNJ3 INHBA ALLC AOX1 CYP4F22 SNCAIP NFASC NPHS1 HEMGN CLCA2 DNAI3 PCDH9 SPDYA CYP46A1 COL12A1 MAEL CPA2 ADM2 RHBDL2
DTX2 TMEM132B ARC CTNNA3 IL16 RSAD2 PKDREJ CCNA1 LOC126536 H1-9P CCER1 CATSPERD OR7G3 ZNF781 LINC02880 SLC7A11 IGFBP1 OPRK1 SMC1B BMX ADAMTS5 FBXO15 MEP1A GSTA1 CNTN4
MEOX1 GATM RPL30 SEMA7A ADAMTS18 IL24 SPATS1 NNAT SMOC2 GPM6A C5orf58 RAD21L1 SPEF2 SSTR4 APOA2 ARHGDIB DNAH6 CSF3 GCSAM KRT222 CRB2 XIRP1 CLUL1 SLC17A5 EVI2A
HIPK4 ANKRD1 ZBBX MARVELD2 PRKX RPS23 KRT23 RPL11 SPRY4 STON1-GTF2A1L G0S2 LINC00612 BACE1 PKD2L1 ZNF365 RAB6B CHRNG MYH2 HPGDS CCNG1 FER1L5 ADGRL4 ATRNL1 DCD CUX2
SLC25A48 THAP2 TNFRSF12A SHISA6 KLHDC1 CALR3 SELENOH GCNA LIN7A CALHM4 WDR17 TNN ZNF354C OR8G1 STH ECEL1P2 SPAG17 NOX3 SEC14L5 LOC441177 LOC729678 ALDH3A1 GPI ADAMTS6 CFAP251
CCDC170 VGLL1 TGFBI FLRT1 MLC1 ALB INSM2 FAM107A TMEM170B SLC45A1 CD200R1 MALL ZNF540 ROPN1B NTSR2 CFAP299 KRTAP1-3 ACSS3 KCNE2 LOC643037 PCSK9 FLACC1 SULF1 CCDC197 CGA
RBMXL2 ITGAX SLC13A3 AMOT ANKS1B GLIPR1 SYCP2 LOC284344 XYLT1 MYO3A PRSS38 ACTG1 RTP3 NGFR LY6K GLP2R ERAP1 NBEA IL20RA STK31 SSMEM1 FDXR FDCSP IER3 FPR3
COL21A1 EIF3D CCDC42 GBP3 OTX2 FBP2 RPL23AP82 UBC GPR45 RPS27A PSMB1 FPR1 TENM4 IRX2 C1orf52 C19orf18 GABRA4 TACR1 PTPRR ITGA8 KCNA10 TMEM156 VNN1 MAPK10 PCDH19
CYP24A1 CRH LPO ABLIM3 MYL9 FLJ32063 DMTN BCL2L10 STON1 RAD9B APCDD1 CFAP70 ATXN3L N4BP2L1 SNAP25 RPL12 KRTAP4-2 ANGPTL7 FGB OR6N1 ZC3H18 IGSF10 TSPAN32 IFIT2 ASCL3
